# IGF1R.INSR.INSRR LJP002 MCF7 24H:BRD-K07667918-001-02-1:2

Organism: Homo sapiens
Source: KEA3, L1000FWD kinase drug targets library
Content: genes that change under drugs that target the kinase (L1000)

Genes (455):
FABP6, TLCD3A, AKAP10, STAR, GALNT14, SFRP1, SRPX, CCL18, COL6A1, NQO1, CHI3L1, RAB15, CCL4, CST2, KRT20, ITGA6, NID2, BTG1, FCER1G, BIRC2, TRAPPC3, MPHOSPH8, COL3A1, COL6A3, PLPPR4,
SSX1, GZMH, SORL1, CLDN3, JCHAIN, FNBP1, RRS1, PDLIM2, FABP4, ADAM10, NSMF, HSF2, FECH, NAT1, ISLR, ALDH7A1, PLPP3, TNS3, ZWILCH, SRSF6, PILRB, PMP22, MUC2, MXRA5, KLF6,
MGP, TGIF1, CFB, HOPX, HSPG2, EVL, CTSZ, MX2, ADD2, ABL1, TCL1A, IGFBP4, MYO1D, APH1A, ALDH1A3, COL5A2, CCNE2, YWHAB, CXCL3, TMEM45A, RAB20, SERPINB5, TRDV3, SERHL2, PCDH17,
IVNS1ABP, AKR1C2, CMAHP, LUC7L3, NBL1, KDELR3, GABPB1, DNAJA3, SLC7A7, PLCB1, SPOCK1, PRAME, NEBL, CHIC2, LYN, HTATIP2, LCN2, AGTR1, CST6, GPX2, ASPH, LTA4H, IFI6, ATAD2, HNRNPA0,
GAL, DNAJC15, DLG5, CX3CR1, HMOX1, NAV3, GUCY1B1, ZWINT, FAM13A, OPN3, TBC1D31, TNPO1, MAGEA3, PLEK, RPL37A, FLG, ARFGEF1, GDI2, SRGN, CADM1, TAF15, PWP1, CHIT1, NRGN, HNRNPH1,
DNAJB2, GATA2, CCN1, GCLM, CSF2RB, S100A2, CD52, CAT, SLC7A11, CA2, NIBAN1, AKR1A1, GANAB, SMPDL3A, MTSS1, MEGF9, FKBP1A, GLUL, SLC4A4, MCTP2, SNCA, RGL1, AK2, UBE3C, COL6A2,
SLAMF8, MAN1A1, CEP68, HLA-DQA1, GLIPR1, FCGBP, MEIS1, ATP6V0E1, COL21A1, CLDN4, CXCL12, ITFG1, POSTN, TCF4, COL9A2, PRF1, TNFAIP3, AKR1B10, CALML5, NDUFV2, NDNF, NOP16, DSG1, PPP1CC, ADAM17,
TPSAB1, HERC5, TRD, HNRNPL, CA12, GZMA, HSPB8, NEFH, MLC1, KRT13, IGF1R, IGHM, IRF4, SYT1, INHBB, CASP6, GZMK, PTGER4, SLC14A1, GNAL, TXNL1, LBH, ABLIM1, DSP, NPM1,
CALU, TCN1, MICAL2, CLEC11A, RHOBTB3, PTGS1, AKR1C3, CD24, PLIN2, ANXA1, PTGDR, SPEN, SCNN1A, CASP2, BMP6, CD47, LAMC1, BAX, ID3, FHIP2B, FARP1, PER3, PLA2G4C, EIF2S3, SPRR3,
TLE4, MCOLN1, CKAP4, NGRN, SCGB1D2, COL1A1, LIMCH1, EGR3, COPS5, SGSM2, LIMA1, REEP5, STC1, CST1, RBBP4, SESN1, CCNL2, NAP1L1, PPL, ATF3, ST3GAL6, LIPG, IGL, MYBL1, SERPINB1,
CD48, DSC3, CD9, SLC1A3, HEBP2, RHOB, OSTF1, FABP5, IGFBP7, STOM, PLA2G7, ISG15, SCD, KIF14, MAPKAPK2, NRCAM, ENC1, LGALS1, HIC2, AKAP8L, IFNGR1, STIP1, TARBP1, GARRE1, CD59,
NAMPT, ID1, UBE2D3, SUPT3H, LOXL2, PRKCZ, MID1IP1, PLA2G2A, GLI3, CREB1, SCGB2A2, MAGEA12, SPON1, H2BC8, DYRK3, MMP7, DST, ACKR3, LST1, DHCR24, TSKU, MAP9, CALML4, FABP7, PPP3R1,
MAPK6, GNG11, PIP5K1B, C3AR1, COL10A1, ALOX5AP, RNASE4, TFRC, FN1, LRRC17, ZFP36L2, CXCL9, NPY1R, GBP1, TRIM22, SMS, PTPN3, PLP1, SLC2A10, TIMP3, B4GALT4, PLCB4, CXCL14, AKR1B1, IL17RB,
PRSS12, SERPINI1, CILP, SLC5A6, ANXA2, TRPM4, ALDH18A1, UGCG, BTG3, REXO2, SLAMF7, CHPT1, NEDD9, RTN1, SAMSN1, GRN, ARMCX2, TPSB2, NFIB, CGA, DNTT, ABHD3, FXYD2, IL6R, WSB1,
LSM5, G3BP1, PPIF, MCM5, CYP2A6, RCBTB2, KCTD12, MAP2K6, ADA2, YWHAE, USP33, RGS1, CLIC5, STAT1, FZD10, LTBP1, TBL1XR1, PLAT, CD58, PIK3CB, MATN2, MSLN, VEZF1, EPHB2, DUSP22,
IGHD, IFI44L, COL11A1, PHKA1, ACAA2, TCF7L2, MMP9, GALNT11, LYZ, CBX1, GRWD1, SNX11, FGFR3, TMX4, STK26, PDZRN3, KRT5, HEBP1, CALD1, HBB, TMEM123, HTRA1, PCMTD2, HERC6, LPAR6,
SLC25A36, GIMAP5, KCNJ2, DMXL2, CHMP1B, MAGEA6, MBD2, AP1S1, PSTPIP2, IFI44, PCK1, YWHAZ, CSK, IGFBP5, GNA11, GULP1, AEBP1, COL1A2, SFTPA2, LIMK2, RBMS1, IFI35, KRT23, CYP4B1, DEGS1,
SFTPB, VAT1, AQP3, CLDN10, ZNF331, ATP6V0E2, ABAT, FCGR1BP, TRIB2, PHF20, FBXO21, GSTA1, USP18, TMEM100, AKR1C1, TIPARP, CDV3, PTGDS, KIZ, KLF4, TMEM158, KRT17, GOLM1, SF3B1, MARCKSL1,
EPCAM, PHLDA1, APP, OAS1, MYO1B
